# TAB1

Organism: Homo sapiens
Source: CM4AI KOLF21J CRISPRi Gene Perturbation Atlas, Harmonizome

Up-regulated genes (264):
NOG POTEF LRRC3 WFDC13 CPO UTS2B VWA7 TMEM72 LRRC73 TLE6 SPMIP10 TOP3B ACP2 GRIN3B NKPD1 NAT9 CCDC70 MYF6 ALOX5AP APOC2 GLP2R SPOCK2 KLHL31 PLA2G2C EML5
CHST8 OR7C1 CTXND1 NCR3 GATA5 CRYBA4 TFEC DLX2 GZF1 BDKRB1 GRAP2 PLCL2 CCDC42 SPINK9 TBX18 ATF6B GAB3 GLIPR2 ADRA1B TLR9 COLEC10 KLK11 GSC SPAG6 GRAPL
ISLR2 LPAR5 IL12A GPR155 ZNF467 LOC114841035 PTPRH POU4F1 ZNF613 SLC22A9 ALKAL1 RSPH10B GAD1 TMOD3 KCNK4 ADRB3 CCR7 MAEL SP100 MRC1 KLHDC1 PRDM16 ACKR1 CENPA HSFX4
CLEC14A SVOP PTGDR NT5C3B HLA-G ALDH3A2 STAP1 KCNE2 SPRR2A MB IL33 APOL3 FCMR KCNIP3 FIMP1 CTNNAL1 HTR3D GOLGA8K TOX2 RELCH SH3GLB1 SNAI2 ARL6IP4 SMARCB1 SIX3
DMP1 TMIGD3 PLA2G2A KATNIP LRRD1 TRPC5OS MMP3 GRP LY6G6D SIGLEC5 TBX22 PIK3C2G SLC7A6 C1QL3 FBXO47 HKDC1 GPBAR1 HTR1E SIM1 CRYGN TBXA2R IL11 WFDC10A SERPINE3 NANOS2
OR56B4 MT1M LYZ FCER2 DCST1 FFAR4 UNCX SPMIP3 SPDYE5 LIPC HSD17B13 SLC22A2 RILPL2 STK32C ANKRD33 TH HTR1B APOH FAM9B AVPR1A BBS1 NOTO MEAK7 IDO2 GPRC5A
RMND5B HSD3B7 TBC1D3L FAM177B PSMA8 HRH4 CSF3R TXNDC16 C2CD4B TGM1 CATSPERZ GABRA1 TNR PYHIN1 IFI44L SERPINB8 NOS1AP REC8 RD3 IHO1 GIPR CA11 ARHGAP33 ADRA1A CGB2
TUBB8 PNKD OR51B6 ST18 SPATA9 ANKRD61 DBF4 PCDHB1 VPS26A SIAH1 ZNF705A NNMT RSPH4A RASSF6 SLC24A5 HEY1 PHOSPHO1 SYNE3 CH25H BTN1A1 SLURP2 PLA2G4D PSMD6 BHLHA15 CSF1R
XRCC6 PIP GP1BB GALP DDX43 SH2B3 ADGRA1 KCNV1 XRN2 ADAT3 BTNL3 GLRA1 FCGR2A RHOJ PANO1 ADAM29 CNTF ASAH2 OTOP2 PSME3 DSG1 VCP MISP DRICH1 CSAG3
KLHL33 ZNF541 C5AR2 HGFAC PCDH8 HSPA1L CNGA4 BMP3 TMEM200A REC114 CREB3L3 OR51I2 RUFY4 PTPN22 CNR2 SPAG4 UBQLNL LY96 TRPV5 SLC7A14 SDR9C7 KLF5 SLC7A9 NMBR GSTA1
CIMAP1B C11orf16 ASCL5 ERV3-1 OR52E5 AKR1C2 CC2D2B HTD2 LONRF3 SLC23A1 C9orf72 IL16 PSCA CARD6
